ZYX
Homo sapiens, CM4AI KOLF21J CRISPRi Gene Perturbation Atlas, Harmonizome

Up-regulated genes (213):
HS3ST6, LTB4R2, ZNF525, CRYBB2, SH2D1B, MYOM3, UGT2A1, SGCD, SETD9, CHRD, STRN4, C1orf141, TRAPPC14, SPATA4, PCDHGB2, SPAG6, CLEC3A, TFRC, HAMP, PTPN22, EMX2, VGLL2, MAPKAPK5, PCDHB11, ST3GAL5,
KCNU1, HIC1, CRACR2A, ZBTB10, C1QTNF1, ZNF823, SERPINB2, IFNL2, SLC6A7, GUCY1A1, GIPR, CEACAM21, ADAT3, GALR2, GRP, APOD, TAPBP, DRGX, HTATIP2, SMC1B, TEX13D, VASH1, DNASE2B, ETV2, COXFA4L2,
PRSS33, OR8D4, CARD18, TOMM34, AHCYL1, ADGRD1, SULT1E1, TLE2, P2RY2, POLR1E, C1orf146, AGTR1, PAX8, CLDN5, RGS21, UGT1A1, TCP11L2, C1QL2, EXT1, DOK2, AKR1C2, KL, SMIM43, TNF, CASP4,
PACSIN3, RPL7L1, PRPH, MLN, ASCL1, IMPG2, CLXN, OOSP3, ABCD2, KLK12, GIPC3, MSX2, ZMYM3, POU4F1, DNMT3L, H3C3, TKTL1, CXCL2, MAB21L3, CELF3, ZNF394, DLGAP5, SMTNL2, PIMREG, ZNF490,
TUBB8, ZNF607, SPDYE9, TAT, DHRS9, PDCL3, TLR5, MINAR2, OR51L1, CHI3L2, CPO, KCNJ1, LGALS9, MMP24OS, ESAM, RAG1, KRT86, TGM4, PADI1, COX6A2, CD1C, GATA5, TXNDC8, KLK10, NPR3,
PTP4A1, HMMR, IPO13, NUDT3, GASK1B, TGM2, LIPC, HK3, SLC9A4, TLR8, CINP, TRMT1, SPMIP1, CD300LG, LCT, ARRDC3, TDG, HSPB2, HELQ, CPPED1, OR6B1, FATE1, CER1, UCP1, CXCR6,
CCDC198, NPY2R, PAGE4, C6orf132, PPDPFL, KHDC1L, SLFN14, CCDC166, RPL21, IL23R, POF1B, SLN, FAM163A, DNAJC22, SLC25A22, CR2, VCX2, OR9Q1, PLB1, SMYD1, KCNQ1, FAM81B, CDKN1B, CD274, AMPH,
RPUSD1, PRG3, NHSL1, ADRB2, NFE2L3, LTB, PPP1R3G, ESYT3, MSMB, CIMIP2B, IL1B, HELT, TEX101, DPP4, IL33, ADGRE1, LYVE1, H3-5, VPS72, SLFN11, PHACTR3, IL12A, TUBB4B, PRR11, CYP8B1,
COXFA4L3, SOX14, CABP4, CFHR1, SLC10A4, PFAS, TMX3, GJB5, SPRR1B, TRIM15, CRNKL1, VWA5B2, ZNF705A
